erythromycin-1928
Homo sapiens, Harmonizome dataset CMAP Signatures of Differentially Expressed Genes for Small Molecules

Set type: small molecule perturbation
Association: gene-small molecule associations by differential expression of gene following small molecule perturbation
Measurement: gene expression by microarray

Increased expression (100):
ACBD4 ACVR2B AKR7A3 ALOX5AP APLP1 APOE AREG ARHGEF5 ASAP3 BTG2 CAPN10 CCPG1 CCR2 CER1 CHRNB2 CILP COPS7B CPQ CST8 DELE1 DLK2 EID1 EPX ERCC8 FANCC
FBXL2 GPR37 GRB7 GSK3A GUK1 HDAC7 HES2 IFI6 IFITM1 IGHG1 INO80D IRF2BP1 KCTD15 KDM5B KIAA0232 KLHL24 KLHL3 LDLRAP1 LIMCH1 LPP LRP8 MACROH2A2 MAN1C1 MAOA MECP2
MINDY3 MLLT10 MTRF1L NFATC1 OLFML2A OR1F1 OR2H2 OSBPL2 PABPN1 PARM1 PDK2 PIK3R5 PKD1 PTGDS PTGS2 PTK6 RAB8B RBM47 SAMHD1 SART3 SATB1 SBNO2 SCCPDH SEL1L SFRP1
SLC16A7 SLC31A2 SLF2 SMG7 SOD3 SPART SPEF1 TEX261 THBS3 TMEM97 TMOD1 TMPRSS5 TSPAN12 TUBA4B UEVLD UNKL VIPR2 VPS39 WDR45 WSCD1 WWOX ZNF43 ZNF589 ZNF609 ZSCAN26

Decreased expression (99):
- GIT1 (GIT ArfGAP 1)
- PIK3CA (phosphatidylinositol-4,5-bisphosphate 3-kinase catalytic subunit alpha)
- CHKB (choline kinase beta)
- ATP6V1H (ATPase H+ transporting V1 subunit H)
- FBXL6 (F-box and leucine rich repeat protein 6)
- DPH2 (diphthamide biosynthesis 2)
- PTPRM (protein tyrosine phosphatase receptor type M)
- CNR2 (cannabinoid receptor 2)
- TAF1A (TATA-box binding protein associated factor, RNA polymerase I subunit A)
- KLHL12 (kelch like family member 12)
- MT1HL1 (metallothionein 1H like 1)
- ABITRAM (actin binding transcription modulator)
- EIF3G (eukaryotic translation initiation factor 3 subunit G)
- TMEM185B (transmembrane protein 185B)
- SLC27A5 (solute carrier family 27 member 5)
- ANKRD40 (ankyrin repeat domain 40)
- ASB6 (ankyrin repeat and SOCS box containing 6)
- ABT1 (activator of basal transcription 1)
- TIMM10B (translocase of inner mitochondrial membrane 10B)
- TWF2 (twinfilin actin binding protein 2)
- SH2D2A (SH2 domain containing 2A)
- TRNAU1AP (tRNA selenocysteine 1 associated protein 1)
- CKAP5 (cytoskeleton associated protein 5)
- SLC39A7 (solute carrier family 39 member 7)
- RRP1 (ribosomal RNA processing 1)
- SUN2 (Sad1 and UNC84 domain containing 2)
- ZNF32 (zinc finger protein 32)
- ADAT1 (adenosine deaminase tRNA specific 1)
- NMD3 (NMD3 ribosome export adaptor)
- DHX16 (DEAH-box helicase 16)
- CRABP2 (cellular retinoic acid binding protein 2)
- PSMC3 (proteasome 26S subunit, ATPase 3)
- GPRC5D (G protein-coupled receptor class C group 5 member D)
- POTEKP (POTE ankyrin domain family member K, pseudogene)
- CHAF1B (chromatin assembly factor 1 subunit B)
- PSMD3 (proteasome 26S subunit, non-ATPase 3)
- MTARC1 (mitochondrial amidoxime reducing component 1)
- DHTKD1 (dehydrogenase E1 and transketolase domain containing 1)
- PXMP4 (peroxisomal membrane protein 4)
- SUPT5H (SPT5 homolog, DSIF elongation factor subunit)
- MGMT (O-6-methylguanine-DNA methyltransferase)
- GALNT11 (polypeptide N-acetylgalactosaminyltransferase 11)
- PSAT1 (phosphoserine aminotransferase 1)
- ECD (ecdysoneless cell cycle regulator)
- ZNF552 (zinc finger protein 552)
- PAK1IP1 (PAK1 interacting protein 1)
- YAF2 (YY1 associated factor 2)
- TFPT (TCF3 fusion partner)
- PIH1D1 (PIH1 domain containing 1)
- ORC3 (origin recognition complex subunit 3)
- PSMD10 (proteasome 26S subunit, non-ATPase 10)
- CDCA3 (cell division cycle associated 3)
- SHPK (sedoheptulokinase)
- BMAL2 (basic helix-loop-helix ARNT like 2)
- MPDU1 (mannose-P-dolichol utilization defect 1)
- CEP85 (centrosomal protein 85)
- PPRC1 (PPARG related coactivator 1)
- NARF (nuclear prelamin A recognition factor)
- GDE1 (glycerophosphodiester phosphodiesterase 1)
- H2BC9 (H2B clustered histone 9)
- DCP1A (decapping mRNA 1A)
- NOL6 (nucleolar protein 6)
- RPUSD2 (RNA pseudouridine synthase domain containing 2)
- AKTIP (AKT interacting protein)
- PPDPF (pancreatic progenitor cell differentiation and proliferation factor)
- AIDA (axin interactor, dorsalization associated)
- DDB1 (damage specific DNA binding protein 1)
- GINS4 (GINS complex subunit 4)
- ANXA2P2 (annexin A2 pseudogene 2)
- CINP (cyclin dependent kinase 2 interacting protein)
- GAMT (guanidinoacetate N-methyltransferase)
- CLPB (ClpB family mitochondrial disaggregase)
- TMEM242 (transmembrane protein 242)
- SERPINH1 (serpin family H member 1)
- H2AC14 (H2A clustered histone 14)
- WARS2 (tryptophanyl tRNA synthetase 2, mitochondrial)
- ETV4 (ETS variant transcription factor 4)
- SYNJ2BP (synaptojanin 2 binding protein)
- DCPS (decapping enzyme, scavenger)
- NIPSNAP2 (nipsnap homolog 2)
- TMEM115 (transmembrane protein 115)
- EVPL (envoplakin)
- GPX2 (glutathione peroxidase 2)
- SNRPC (small nuclear ribonucleoprotein polypeptide C)
- H2BC12L (H2B clustered histone 12 like)
- MAP3K6 (mitogen-activated protein kinase kinase kinase 6)
- RPL11 (ribosomal protein L11)
- SLC35E3 (solute carrier family 35 member E3)
- TOLLIP (toll interacting protein)
- PALS2 (protein associated with LIN7 2, MAGUK p55 family member)
- ZNF263 (zinc finger protein 263)
- PAQR3 (progestin and adipoQ receptor family member 3)
- REXO4 (RNA exonuclease 4)
- ZNF91 (zinc finger protein 91)
- EMC9 (ER membrane protein complex subunit 9)
- GMPPA (GDP-mannose pyrophosphorylase A)
- YIPF5 (Yip1 domain family member 5)
- CMAS (cytidine monophosphate N-acetylneuraminic acid synthetase)
- CFAP298 (cilia and flagella associated protein 298)
